Organism: Homo sapiens
Source: Enrichr library LINCS L1000 Chem Pert
Set type: genes differentially expressed after treatment with a drug or compound
Resource: https://clue.io/

Up-regulated or higher (60):
ADAMTS1, ANXA3, APOD, CAPG, CD24, CHN2, CSGALNACT1, CSTA, CTSZ, CYP1B1, DARS1, DEFB1, DSP, DUSP4, ERBB2, GLRX, GPX3, GRN, GSDME, H1-2, H2AC6, H2BC21, HCAR3, HSP90B1, IER3,
IFIT1, IGFBP1, IGFBP3, IGFBP4, ITGB5, KRT18, KYNU, LIMCH1, MAPT, NUPR1, PDE1A, PHGDH, PLCB4, PLPP3, PPP1R3C, PRAME, PSAT1, PYGL, RAP1GAP, RARRES1, RCN1, S100A7, S100A8, SFRP1, SLC38A1,
SLPI, SNX10, SUZ12, TENT5A, TF, TNFSF10, TRIM2, TSC22D1, TSKU, ZBTB18

Down-regulated or lower (35):
GATA6, KLF10, FABP5, SPINK1, TCIM, MSMB, ATP8B1, C1orf116, EIF4A1, JUNB, PLTP, ACTN1, CDKN1C, MAFF, SYBU, GRWD1, CCND2, PTPRO, PLSCR3, SRSF2, CCDC86, GJA1, COL5A1, ID2, UGDH,
PTGER4, ADIRF, PRKCD, GULP1, MARCHF3, SF1, MAF, PFKFB3, F2RL1, H2AX

Set: LJP007 MCF7 24H-dasatinib-10
